RB1 KD human GSE50532 sample 684
Homo sapiens, Enrichr library Gene Perturbations from GEO

Study: GSE50532
Set type: genes differentially expressed after knockdown, knockout, mutation or overexpression of the named gene
Resource: http://www.ncbi.nlm.nih.gov/geo/

Up-regulated or higher (406):
PDGFRL, SNORD1C, SNORD116-19, NAA38, EDNRA, ZNF791, CYP39A1, FMNL2, H1-5, ERAP1, TARBP1, TIMM10B, C8orf44, ZNF252P, CEP170P1, CRYBG1, SCUBE3, NIPSNAP3A, ENSA, CYB5R2, PDE8B, TFAP2C, TMEM141, CCND1, HMGCR,
SNORD109A, LIPG, UFM1, PHLDA1, DNAJC15, RTN1, SNORA23, PWWP3B, CD109, SKAP2, TGFBI, SAT1, FANCL, AK5, SNORD5, PDCD10, SNORD64, RNU4-2, TEX9, TFF2, SREK1IP1, SERPINF1, POLR1H, RAB39A, PARP9,
METTL25, GLB1L2, TSPAN13, IQCJ, TTC13, PAGE1, TIMM8B, SUPT3H, SCARNA5, KIF21A, INTS3, NDUFA1, PRXL2A, TAC4, ROMO1, PDE3B, PCDHA13, SLFN11, CDK5RAP3, TBC1D19, COX5B, IL10RA, RNU2-1, DNER, PSPH,
RNU4-1, RASGRF2, ULBP1, NIBAN1, SNORD13P2, SLC2A12, PTPN22, SNORD14C, WDR5B, MRPS28, FEZ1, KGD4, MCTS1, SNORD59B, FLJ16171, SEMA3A, SULF2, BAZ1A, TBX15, KRABD5, PSMB1, ATP6V0A1, HAS2, ZNG1F, SNORA20,
PSMB10, ARL15, WWTR1, DTWD1, ZFP57, ATR, ZDHHC22, RIDA, ISY1, POLR2G, SLAIN1, EPCAM, POLR2K, ELMOD2, GREM1, TRPA1, IDI1, GSKIP, CCDC51, ARHGAP42, SNORD60, ZNF804A, TMA7, ANKRD46, MRPL20,
GATD3, SPOCK1, GTF2E1, ARLN, RBIS, POP5, MMP1, SNORA50A, ITGAV, IGFL3, FRMD3, SNORD116-8, ESM1, CPS1, SNAI2, LSM7, TSLIG1, BTN3A2, UQCRH, SNRPF, C1QTNF3-AMACR, ZNF711, INPP1, SNORD13, AHR,
RNU1-28P, SNORD38B, LSM8, HSPA4L, GDF15, AMY2B, LRCH2, SNORD33, TMEM208, SNORA75, ABTB3, RPS14P3, NIT2, LPAR3, RNU5E-1, DKK1, ILF3-DT, L3MBTL3, ZFP62, CNIH3, EXOSC7, ZNF320, ZNF271P, FRMD4B, IMMP2L,
PIN4, RAB27B, TMEM156, CEP170, SDSL, UBL5, FBN1, SNORA8, C1orf54, MMP14, SNX14, CLDN11, SEC61G, SDCCAG8, SERPINB5, LOC100288884, NCR3LG1, JPX, H3C11, RHEBL1, CETN3, NRP2, GDAP1, TRPM7, FLJ13744,
CXCL14, ABCG2, MPDZ, CD24, RWDD3, MFSD8, SNORD68, TMSB15A, LOC648987, ARHGAP19-SLIT1, ZNF587, FBXL4, MSMO1, NUP210, IGSF3, SETDB2, CDCP1, ETV1, UCHL1, SBSPON, NETO2, PLBD1, SF3B6, PDGFRA, RNU5A-1,
SCARNA10, HOXA11, GHR, REP15, CD274, SMIM8, LRMDA, NMI, FBXW7, SLN, TXNIP, SNORD35A, STK32B, SNORD3D, MRPS21, ANKRD49, STYXL1, PRKACB, GPR87, VCAN, PLA2G4A, MGST2, SNORD116-15, SLC1A1, H2AC8,
METTL23, SNORA27, TNNC1, IGF2BP1, SPIN4, MSL3B, NRN1, PLA2G7, STC2, A2M, CPVL, CHURC1, TM4SF18, SNORD116-23, STX17, COMMD6, IGFBP5, ITGA2, ATRX, FLI1, SNORD13P3, NDUFB6, LAMTOR4, SNORA64, SESN1,
TRNT1, PSME1, ZYG11A, DBT, ENOSF1, MRPS17, SMCO4, FGF21, CACNA2D1, SNORD116-20, RIPK4, EYA4, H4C4, PFDN5, DSG2, HMGN3, ARRDC3, NDUFB3, MEF2C, JAKMIP2, SYNM, SNORD116-2, CBLB, SNORA67, MLPH,
LOC100130876, MRPS23, CDC26, COX7B, FAM169A, SNORD116-21, TIMMDC1, TDO2, SLC4A7, ZNF483, COX6C, FOXR1, RNF128, SLC25A27, MYOF, SNORD57, S100A6, MIX23, CYP1B1, HEY1, SAMD9, SNORD50B, S100A4, CCDC66, MRPL13,
DUSP6, PEG10, PDLIM1, CSTA, CATSPERH, SYNJ2BP, SNORD116-24, PIK3IP1, SC5D, MRPL33, DOP1A, KIAA0040, GEMIN6, TNIK, SNORA21, CKMT1A, NT5E, DAPK1, ZNF37A, SYTL5, UQCC5, HERC3, OTUD4, ARHGAP18, KCNMA1,
ANGPT2, ZNF322, CD70, ANPEP, LRIF1, E2F5, PDE5A, PSMB5, THOC2, IGFBP7, P3H2, SLFN13, MIR15A, EGFR, USP17L6P, COX7A2, ENPP1, RPS21, BORCS7, EDEM3, LAMA4, RCAN2, RNU1-3, CNTNAP3, PIGF,
NDUFAF5, GTF2A2, ZNF33B, GSTM3, COA5, GSTM1, UHRF2, PTPN13, GABRQ, TRPC1, NREP, TFPI2, DDIT4, SNORD14E, IKBIP, CAPRIN2, ACADM, B4GALT6, FBXL21P, SNORD116-14, KLHL4, SLC25A21, SNORD41, NDUFA2, CLMP,
SNORD6, COL6A3, PIGK, NDUFA5, CBR4, ACADL

Down-regulated or lower (193):
NUF2 TESK1 LIMCH1 SERPING1 DHRS2 CDR1 TUBB2A ANKRD1 THY1 KIRREL3 CYRIA LOC388022 MIR140 KLF5 MSANTD3 KCMF1 H3C2 ZNF283 PLK2 TIMP1 SNORD4A BDKRB1 CDT1 HSPA7 S100A7
NCOR1P1 SNAPC1 TNFAIP3 LOC442028 CRYAB FOXD1 NEK2 MAMDC2 GABRA5 MAP2K3 SPANXB1 MAGEA4 H1-4 DAGLB MRPL24 F3 ACTN4 TAGLN CAPNS1 NLRP5 GTSF1 SAMD4A CAMK2G H2AC4 GABRA3
GFRA1 PRSS40A RFPL4A TPST2 MAGEB2 HEXIM1 H2BC4 SAP130 TFE3 PKMYT1 ADAMTS2 ZNF542P KLF11 AVPI1 SLC30A1 CPA4 LOC400590 H2AC21 LOC102723631 SNORD42B H2BC14 POTEG TMEM184A TSPYL5 H3C13
POTEH H1-1 CTPS1 MIR98 GAS2L3 RPL13P5 SLCO1B3 ERF H4C14 RNA18S5 SERPINB7 YWHAH BIRC5 PTPRN CDC14A ARSI NFKBIA IL18 SGMS2 H3C1 H4C15 OTUD1 KRT34 CT45A5 LOC727924
SYTL3 DAW1 RHBDD1 PKP2 ID4 DCLK1 ACTC1 SPANXD EGR1 GNAZ ZFP30 CPPED1 GSTT1 KRTAP2-3 NCOR1 NOG RTL3 ADAMTS1 TRIP10 NR4A1 LOC441204 SLC4A8 TMEM71 BEX1 RPL34-DT
MED15 CAVIN1 FLNC LINC00221 GSR FJX1 TENM2 H2AC7 SEMA3C FGF1 ZXDA ANXA3 SMARCB1 RND3 EZR KLF3 MFAP5 IQGAP3 LRRC4C NDC80 PBK ST6GALNAC5 TBC1D25 MGAM SLC25A10
CT45A2 AOX1 CT45A3 BEND7 ODC1 TGFB2 CHI3L1 FN1 SRGN NR4A3 H2BC7 CCNE1 DGCR11 MYC CDH4 ANO2 RRM2 SH3RF2 HSPB8 OGFRL1 H4C2 PSG4 XAGE1B DSTNP2 ATP1B1
ACTG2 ADGRE5 DDX43 SERPINA1 C6orf15 MMP3 FAM133A NR4A2 MCAM FBXL13 SLC7A5 BAGE MPP7 MAPKAPK2 DCAF12L1 GOLGA6B MPP1 WDR76
